spiradoline-4553
Homo sapiens, Harmonizome dataset CMAP Signatures of Differentially Expressed Genes for Small Molecules

Set type: small molecule perturbation
Association: gene-small molecule associations by differential expression of gene following small molecule perturbation
Measurement: gene expression by microarray

Increased expression (97):
ADAM28, ALDH1L1, ALOXE3, AP3S2, ARHGEF17, BAZ2A, BMP8A, BTBD8, BTN3A2, C11orf16, CASP10, CCDC181, CDKL1, CEACAM3, CISH, CLDN18, CNN1, CNTNAP2, COL7A1, CYB5R2, CYTH1, CYTH4, DOCK5, DOK3, DPYS,
DRP2, ELK1, ELL, EPS15L1, EYA3, FBXO22, FCGR2B, FCMR, FRS3, FYB1, GAS7, GK2, GNG3, GPR19, HDAC11, HES2, HGFAC, HUWE1, IKZF1, IL15, IL33R, INO80D, KCNJ1, KDM5A, KLF1,
KLF4, LIG4, LLPH, LOC202181, LOXL3, MAGEB2, MCPH1, MLXIP, MMP24, MRPS18C, MTHFR, NCAM1, ODF2, PCDHGA10, PDPN, PELI2, PILRA, PIP, POU6F1, PRB1, PRKACG, PROX1, PTGDS, PXMP4, RABEP2,
RUNX1, SCN10A, SERPINB9, SERPINI2, SIRAL2, SIRPA, SLC4A4, SNAPC4, SOX2, SPRR2B, SSX1, STK17B, STS, SUPT20H, TBR1, TM4SF1, TP53I11, TRMO, UGT2B15, ZNF219, ZNF44, ZNF639

Decreased expression (98):
ACADSB AKT1 AMDHD2 ANKRD13C-DT ANKRD36 ARHGEF16 B3GNT2 B4GALNT1 BGLAP C1S C8ORF60 CEP131 CGREF1 CNN2 CPLANE1 CPNE7 CXCL3 CYBRD1 CYP27A1 DEPTOR DNM3 ECM1 EFNA3 EML4 EN2
EPHX2 ERMP1 FAM114A2 FAM120C FAM53B FMO4 FOXK2 GALNT14 HDAC5 HINFP HIVEP3 HOXB5 HOXC4 HPS6 HYMAI IFIT2 IL15RA IL17RA IRF1 ITPKC JUNB KIF16B KLF3 KMT5A LMNB2
LONRF3 LRRK1 MACO1 MAST3 MICAL3 NDE1 NDRG4 NOD1 NTSR1 OLFML3 OPA3 OSBP2 PAK6 PGCKA1 PGPEP1 PLAC8 PLPPR4 POLA1 PORCN PRICKLE3 PRKX PRPF39 PRSS8 RELB RHPN1-AS1
RNF122 RUNX1-IT1 SCIN SEC14L2 SIPA1 SLC12A9 SLC25A10 SMPDL3B SYT17 TARS2 TESK1 TNFRSF8 TRMU ULBP2 WDR18 WDR76 WDR91 XAB2 ZFAND3 ZNF205 ZNF37BP ZNF747 ZNF768
